Gene list: CPC006 PC3 6H-vorinostat-10.0
Species: Homo sapiens
Database: Enrichr library LINCS L1000 Chem Pert
Set type: genes differentially expressed after treatment with a drug or compound
Resource: https://clue.io/

Up-regulated or higher (195):
ABCC6, ABCC8, ABR, ACADL, ACKR4, ACLY, ACO2, ACOX1, ACSBG1, ADCK2, ADD2, ADH5, AHCY, AHCYL2, AKAP8L, AKR1C2, AKR1C3, ALAD, ALDH9A1, AMPH, ANGPT2, ANKRA2, AOC3, AP1S1, AP1S2,
APBB2, APOE, ARHGAP28, ARID1A, ARL4C, ARPP19, ASIP, ASL, AURKB, BCL6, BNIP3, C11orf71, C1QA, C1QB, C2CD2L, CA12, CA14, CA4, CA5BP1, CACNA1D, CALCRL, CALD1, CAPN10, CAPN9, CAPRIN1,
CASQ2, CCDC144A, CCNA1, CCND1, CCND2, CCR9, CD33, CD4, CD8B, CD93, CDKN2A, CEP68, CHMP4A, CHRDL1, CLCN7, CLEC1B, CLU, CMPK1, CNNM3, CNOT3, COCH, COL1A1, COPS7B, COPS8, CORO1A,
CREG1, CRISP1, CTNNA1, CTSZ, CYP2A6, CYP2E1, DAPK1, DBR1, DCHS2, DHRS12, DHX38, DICER1, DKC1, DNAH3, DNASE1L3, DNMT3L, DPT, DR1, DST, DTX2, DUSP22, ECPAS, EHD3, EMG1, ENSA,
ERBB3, ETAA1, ETV2, EXOG, FAM182B, FASTKD5, FBXL12, FBXO24, FGF8, FKBP3, FNDC4, FUT1, GABRA6, GADD45A, GET3, GNAI3, GOLGA1, GRM1, GTF2E2, GYG2, HES1, HIC2, HLA-C, HSPH1, HTR5A,
IFI44L, IFNW1, IGHM, IL22RA1, IL27RA, IRS1, ISOC1, ITPR1, ITSN1, KAZN, KCND3, KCNMA1, KIAA0319L, KIR3DL1, KIT, KLHL35, LAMA3, LAP3, LRPAP1, MAP3K4, MARF1, MCOLN1, MELK, MIA2, NABP1,
NAXD, NOTCH1, NPHP4, NPHS1, NPTN, NPTX1, NPY, NR3C1, NSUN6, NUDCD3, NUP188, OGFRL1, PAGR1, PGM1, PLS1, POGLUT2, PPM1G, PRAMEF11, PRCP, PROS1, PTK2B, PTMA, PTPRF, RADX, RASA1,
RETREG2, REX1BD, RIPOR1, SDHB, SKIC2, TAF7L, TAF9B, TAFAZZIN, TBC1D9B, TCP11L1, TEDC2, TGFB2, TGM2, TMEM97, UBE2C, WASHC3, ZNF329, ZNF451, ZNF512B, ZNF586

Down-regulated or lower (105):
- AASDHPPT (aminoadipate-semialdehyde dehydrogenase-phosphopantetheinyl transferase)
- ACTR2 (actin related protein 2)
- ACVR1 (activin A receptor type 1)
- ADSL (adenylosuccinate lyase)
- ALMS1 (ALMS1 centrosome and basal body associated protein)
- ALX3 (ALX homeobox 3)
- ARHGAP25 (Rho GTPase activating protein 25)
- ARHGAP32 (Rho GTPase activating protein 32)
- ASGR1 (asialoglycoprotein receptor 1)
- AURKA (aurora kinase A)
- BAHCC1 (BAH domain and coiled-coil containing 1)
- BCAT2 (branched chain amino acid transaminase 2)
- BHLHE40 (basic helix-loop-helix family member e40)
- BMP4 (bone morphogenetic protein 4)
- BMP5 (bone morphogenetic protein 5)
- BMP6 (bone morphogenetic protein 6)
- BMP7 (bone morphogenetic protein 7)
- C1orf56 (chromosome 1 open reading frame 56)
- C2CD2 (C2 calcium dependent domain containing 2)
- CADM4 (cell adhesion molecule 4)
- CAMSAP2 (calmodulin regulated spectrin associated protein family member 2)
- CASP3 (caspase 3)
- CAV1 (caveolin 1)
- CCDC88A (coiled-coil and HOOK domain protein 88A)
- CDK5RAP3 (CDK5 regulatory subunit associated protein 3)
- CDKN1C (cyclin dependent kinase inhibitor 1C)
- CENPM (centromere protein M)
- CISD1 (CDGSH iron sulfur domain 1)
- CLDN7 (claudin 7)
- COL5A1 (collagen type V alpha 1 chain)
- COMMD4 (COMM domain containing 4)
- CROCC (ciliary rootlet coiled-coil, rootletin)
- CSPG5 (chondroitin sulfate proteoglycan 5)
- CYP2A7P1 (cytochrome P450 family 2 subfamily A member 7 pseudogene 1)
- DAXX (death domain associated protein)
- DDR1 (discoidin domain receptor tyrosine kinase 1)
- DDX3X (DEAD-box helicase 3 X-linked)
- DKK3 (dickkopf Wnt signaling pathway inhibitor 3)
- DLG3 (discs large MAGUK scaffold protein 3)
- DMAC2L (distal membrane arm assembly component 2 like)
- DNAJC4 (DnaJ heat shock protein family (Hsp40) member C4)
- EHBP1 (EH domain binding protein 1)
- EHD1 (EH domain containing 1)
- EIF4E (eukaryotic translation initiation factor 4E)
- ELAVL1 (ELAV like RNA binding protein 1)
- EPO (erythropoietin)
- ERAP2 (endoplasmic reticulum aminopeptidase 2)
- ESR2 (estrogen receptor 2)
- EXOSC4 (exosome component 4)
- FAT1 (FAT atypical cadherin 1)
- FGA (fibrinogen alpha chain)
- FHL2 (four and a half LIM domains 2)
- FOXG1 (forkhead box G1)
- FXYD7 (FXYD domain containing ion transport regulator 7)
- GABRA4 (gamma-aminobutyric acid type A receptor subunit alpha4)
- GABRP (gamma-aminobutyric acid type A receptor subunit pi)
- GABRR2 (gamma-aminobutyric acid type A receptor subunit rho2)
- GAPDH (glyceraldehyde-3-phosphate dehydrogenase)
- GNPDA1 (glucosamine-6-phosphate deaminase 1)
- GOSR2 (golgi SNAP receptor complex member 2)
- GRAMD1B (GRAM domain containing 1B)
- GRIN1 (glutamate ionotropic receptor NMDA type subunit 1)
- H2AC8 (H2A clustered histone 8)
- H3C8 (H3 clustered histone 8)
- HCG4B (HLA complex group 4B)
- HFE (homeostatic iron regulator)
- HLA-DMA (major histocompatibility complex, class II, DM alpha)
- HMG20B (high mobility group 20B)
- HROB (homologous recombination factor with OB-fold)
- HS6ST1 (heparan sulfate 6-O-sulfotransferase 1)
- HSF1 (heat shock transcription factor 1)
- IL4R (interleukin 4 receptor)
- ILK (integrin linked kinase)
- JMJD6 (jumonji domain containing 6, arginine demethylase and lysine hydroxylase)
- KHDC4 (KH domain containing 4, pre-mRNA splicing factor)
- KIF14 (kinesin family member 14)
- L1CAM (L1 cell adhesion molecule)
- L1TD1 (LINE1 type transposase domain containing 1)
- LPGAT1 (lysophosphatidylglycerol acyltransferase 1)
- LYRM1 (LYR motif containing 1)
- MAPKAPK2 (MAPK activated protein kinase 2)
- METRN (meteorin, glial cell differentiation regulator)
- NIPSNAP1 (nipsnap homolog 1)
- NRAS (NRAS proto-oncogene, GTPase)
- NUP133 (nucleoporin 133)
- NUS1P3 (NUS1 pseudogene 3)
- NUSAP1 (nucleolar and spindle associated protein 1)
- OARD1 (O-acyl-ADP-ribose deacylase 1)
- PCLAF (PCNA clamp associated factor)
- PCM1 (pericentriolar material 1)
- PHKB (phosphorylase kinase regulatory subunit beta)
- PRDX6 (peroxiredoxin 6)
- PRR15L (proline rich 15 like)
- PTPRK (protein tyrosine phosphatase receptor type K)
- PUM2 (pumilio RNA binding family member 2)
- RECK (reversion inducing cysteine rich protein with kazal motifs)
- RFX5 (regulatory factor X5)
- RNH1 (ribonuclease/angiogenin inhibitor 1)
- RPN1 (ribophorin I)
- RRN3 (RNA polymerase I transcription factor RRN3)
- RUVBL1 (RuvB like AAA ATPase 1)
- SH3BP5 (SH3 domain binding protein 5)
- TMCO1 (transmembrane and coiled-coil domains 1)
- TRIO (trio Rho guanine nucleotide exchange factor)
- TUBB6 (tubulin beta 6 class V)
